Set: GSE60691 2 V 1 GLUTAMINE MOUSE
Species: Mus musculus
Database: Enrichr library RummaGEO DrugPerturbations 2025
Study: GSE60691
Set type: genes differentially expressed after treatment with a drug or compound
Resource: https://rummageo.com/

Up-regulated or higher (1096):
Rpl27a, Marchf9, Gtf2a2, Kif6, Fis1, Pex16, Gmds, Trappc3, Il1rapl2, Sirt6, Ube2s, Slc39a7, Vsig10l, Aig1, Taf12, Prr13, Bmpr1b, Atf6b, Gpank1, Rpl32, Rpl26, Lamtor2, S100a16, Cdk4, Nubp2,
Pcdhgc4, H2az2, Tcp11l2, Dpp3, Ykt6, Psma2, Rps15a, Rps3, Tead4, Hspa2, Coprs, Cpq, Atp6v0c, Supt4a, Rcbtb2, Stx4a, Zfand2b, Mcrip1, Ndufa3, Cfl1, Snx24, Ccnd3, B3gat3, Rpl10a, Pxmp4,
Rpl34, Spag7, Ppp1r14b, Atp5if1, Cd27, Stmp1, Borcs5, Ranbp1, Ctf1, Apbb1, Uqcrq, Lysmd4, Ap1s1, Snapin, Gpr151, Wsb2, Pigs, Tceal1, Lmo1, Cutc, Bcl7b, Bud31, Arln, Rplp2, Mocs3,
Fbxo10, Dcxr, Inka1, Sod1, Psmc2, Aptx, Rdm1, Usp22, Fbxo25, Ap3s2, Plcz1, Tmem179b, Pepd, Med9, Psmd13, Rhno1, Tubb4b, Derl1, Ube2g2, Eif4ebp1, Ring1, Gas6, Tiprl, Snrpg, Gdf1,
Mrpl27, Gab2, Trnau1ap, Jam3, Lhfpl1, Serpinc1, Stip1, Rps19, Mrps33, Lsm4, Maged2, Serf2, Arhgap15, Sh3bp2, Mrps12, Mrpl49, Krcc1, Ccdc85b, Spata2, Ppil1, Oaz1, Hmgb3, Mrpl57, Rps6ka4, Igbp1,
Srebf2, Arf5, Becn1, Alkbh4, Pde6d, Gosr1, Fhit, Ubtd1, Mrps34, Coa3, Aurkaip1, Cnpy2, Cep20, Sft2d1, Eid2b, Rps2, Tmbim6, Slit3, Srp14, Lamtor5, Pfdn1, Cfdp1, Nit1, Josd2, Cog8,
Mrpl33, Eef1b2, Pef1, Commd9, Sub1, Ehmt2, Rab13, Cmas, Slc29a1, Adh5, Med27, Tmem219, Hsd17b8, Tpgs1, Srp9, Tm2d1, Ift52, Rnf5, Srsf2, Minpp1, Rab27b, Chmp2b, Lrrc14, Dmac1, Rapsn,
Tmem132e, Gpn2, Fbxw9, Romo1, Bcl10, Ssc4d, Rgcc, Rnf186, Immp2l, Mip, Vti1b, Aamp, Rnf122, Eif3g, Gatb, Atxn7l3, Tbca, Bloc1s6, Zswim7, Pspc1, Tor2a, Rtkn2, Hic1, Kifbp, Rps29,
Nsfl1c, Riox1, Gadd45gip1, Rpl18, Mcat, Psmd10, Rrp36, Ndufaf8, Ciao2b, LTO1, Trappc1, Brk1, Prnp, Gnl1, Sap30, Tmem183a, Hmgcl, Nkx3-1, Acyp2, Slc35b2, Ncbp2, Zfp622, Cdc23, Rnf187, Bloc1s3,
Pex11g, Ensa, C1qtnf4, Slc25a39, Tsg101, Rps8, Prrg2, Erp29, Nenf, Lamtor4, Pigbos1, Arl2, Tgfb3, Asb4, Commd4, Sf3b5, Polr3h, Arl6ip4, Fbxl15, Naa38, Samd7, Psmb5, Dazap2, Pum3, Psmb4,
Tspan15, Klhl14, Taf11, Saxo2, Mrpl20, Clptm1l, Cdkn2d, Mrps14, Dnal4, Bod1, Grb2, Rps18, Pfdn2, Tmem276, Ppp2r1a, Mrpl41, Trim41, Mtln, Rgmb, Unc50, Slx9, Rpl18a, Chmp3, Galnt11, Triap1,
Trappc12, Rpl29, Csnk1g2, Bud23, Ahcy, Rnf13, Scand1, Zdhhc1, Il11ra1, Cox7a2l, Akip1, Dctn2, Ddt, Acad8, Rrp9, Naa11, Galk2, Rex1bd, Rpl38, Polr1d, Hsbp1, Mettl26, Mier2, Hs6st2, Ttc12,
Hspbp1, Akt2, Ly6g6d, Cct4, Gsr, Nedd8, Cops9, Shkbp1, Smap2, Tbcc, Irf3, Mrpl54, Fdx1, Jpt1, Raly, Plbd2, Mvk, Bloc1s5, Fnta, Usf1, Sytl2, Apeh, Surf1, Akt1s1, Nelfb,
Gins4, Selenop, Uqcr10, Gtpbp6, Slc61a1, Mindy1, Brms1, ZNF213, Hsph1, Tomm20, Ascc1, Pkig, Ubxn6, Nsmce1, Dohh, Pgpep1, Lgals1, Rnf215, Nt5c, Wdr74, Trappc2l, Mepce, Bcar3, Rad52, Vps28,
Pbxip1, Xrcc4, Stard3, Lrrc7, Atp6v1e1, TP63, Shisal1, Cct8, Wdpcp, Chrna1, Thnsl2, Smim36, Nxt1, Hacl1, Psmg1, Slc35a1, Chrac1, Eif2b4, Psmb6, Fbxo7, Alkbh6, Phpt1, Ogg1, Mknk2, Pinlyp,
Marchf8, Cdpf1, Kif3c, Hsd17b4, Pigp, Cdk2ap1, Naxe, Rabac1, Cdh17, Ggt7, Stk25, Ntmt1, Ormdl3, ZNF688, Nqo1, Wrap73, Med6, Tmem128, Ier5, Akr1b1, Cox7c, Cyth2, Chmp7, Sf3b6, Nbdy,
Zfpl1, Mterf4, Tomm5, Tmub1, Dcaf4, Elp2, Map1lc3a, Tmem141, Khk, Rab5c, Tmed9, Ndufa7, Mrpl52, Rtf2, Rab35, Ethe1, Bpnt1, Eid2, Hdac11, Chtf8, Yif1a, Plrg1, Pih1d1, Cacng4, Utp11,
Chchd5, Stam2, Gtf2h4, Rpl9, Snrnp25, Rpl17, Dctn3, Pole4, Ost4, Snx12, Gpr52, Btnl2, Rgs2, Smim12, Rack1, Arfip2, Atp6v1b2, Rnf4, Trappc14, Htatip2, Marchf2, Cdk5, Cfap221, Rps7, Bbln,
Wwp2, Agpat3, Ccdc12, Rab5if, Chchd2, Cenpx, Cryz, Nol3, Rpl13, Rwdd3, Nrtn, Nudt16, Cdc42se2, Fbxo24, Jtb, Polr2i, Pithd1, Paqr7, Anapc16, Cystm1, Rpl6, Ndufa1, Vta1, Eif4a1, Tmem256,
Mlxipl, Ppdpf, Tmem223, Tpd52l2, Laptm4a, Sctr, Rpl22, Emc2, Gnai2, Smim11, Klhl29, Tbc1d22a, Rnf121, Hmg20b, Vps53, Armcx5, Ube2m, Tmem192, Btbd2, Wdr5, Psmc3, Dda1, Cdc42ep1, Ccdc159, Rraga,
Tjp2, Steap1, Mrpl14, Neurl1a, Rpl21, Hps3, Mrps10, Ciao1, Ctnnb1, Copz1, Psenen, Rpl5, Exosc3, Aldh1b1, Sertad1, S100a13, Pias4, Lypla2, Tle6, Mrpl10, Slc35f4, Susd6, Gpx4, Mrpl11, Psmd7,
Pdcd5, Pla2g2e, Sap30bp, SIAH1, Pold4, Gps1, Cdk2ap2, Ppia, Cpb1, Tspan17, Tppp3, Ufc1, Stom, Cuta, Wbp2, Cdhr5, Pts, Chmp6, Tprg1l, Fmc1, Tradd, Riok2, Eapp, Rps24, Ergic3,
Zmat5, Spmip3, Zmat2, Chmp2a, Rab4a, Cstl1, Rps27a, Smdt1, Dpp6, Rps9, Fth1, Cdc40, Hagh, Shq1, Yaf2, Cbr1, Ngdn, Fkbp8, Pdcd2, Atp6v1g1, Mon1a, Timm13, Spg21, Timcc, Tmem106c,
Hoxc9, Ntaq1, Ampd3, Trmt1l, Gm21992, Fdx2, Dmwd, Atp6v1h, Emc3, Mgst3, Ilkap, Cox17, Gdi1, Cct3, Rpl14, Fndc10, Imp3, Rxrb, Polr2e, Mpnd, St13, Slc49a4, Prr32, Ddx28, Ubl5,
Dnajb4, Eml2, Hars1, Kctd7, Tmem160, Efhc2, Trmt112, Hspa14, Abhd17a, Ypel3, Nudt2, Tmem203, Cops6, Tinagl1, Guk1, Inmt, H2ac25, Snu13, Aggf1, Pdzd11, Cib1, Eif4a3, Anxa6, Tmem234, Dbnl,
Rbfa, Sccpdh, Tmem19, Sdf2, Uqcc5, Puf60, Cox14, Skp1, Znhit1, Erich1, Dtd1, Nsmce3, Aup1, Cuedc2, Tspo, Hoxa10, Uqcrh, Ruvbl1, Oard1, Acss3, Inafm1, Smim20, Ap2s1, S100a1, Rab11b,
2510039O18Rik, Rps5, Cfap68, Cox8a, Tomm34, Lsm10, Syap1, Pebp1, Magohb, Mettl21a, Klhl2, Rdh14, Arpc3, Creld1, Lgmn, Tmem258, Ubl7, Vipr1, Vps26c, Tmub2, Ankra2, Ninj1, Dpf1, Sbds, Lpcat3,
Amdhd2, Mob2, Ddx54, Rps15, Porcn, Cdh16, Cbx7, Get3, Ehd1, Aar2, Ddb1, Timm10b, Tmcc2, Uqcc3, Lyrm2, Arpc2, Galnt17, Cd151, Mlycd, B9d2, Dcps, Stx6, Nudc, Rpl7, Mcrs1,
Ndufa6, Stx12, Hspb3, Malsu1, Trappc5, Blvrb, Rab24, Gid8, Cyb561d2, Med30, Rnf8, Rps21, Pdrg1, Apba3, Tiparp, Sugp1, Slc13a2, Rrp1, Ccrl2, Qng1, Polr2h, Chmp4b, Gatd1, Rpl23a, BOLA2B,
Stoml1, Atp1a1, Kat2b, Psma7, Ptrhd1, Psmb1, Myl6, Snx15, Rps27l, Araf, Atp6v1f, Crybb1, Tbcb, Ppp4c, Bnip3l, Coro1b, Trir, Ppcs, Dctn6, Commd6, Rps17, Slc25a26, Lta4h, Cnga2, Lman2l,
Mri1, Itgb6, Wdr45b, Sumo2, Fig4, Urm1, Rpl19, Clta, Cyp19a1, Rps28, Sox12, Smim26, Nr1h3, Ppp1r35, Tpp2, Amacr, Pgpep1l, Mien1, Rhbdd3, Phlda1, Bloc1s4, Tmem205, Tpst2, Atp8a2, Neil1,
Trappc4, Mab21l1, Tmem59, Rpl27, Eif3h, Ifi35, Cblc, Runx1, Timm17b, Lancl1, Naxd, Polr2j, Edem2, Med28, Pfdn5, Med29, Mif, Oaz2, Kctd5, Map3k7cl, Hexim1, Rpl7a, Rbm8a, Ypel1, Rps11,
Stambp, Mcfd2, Smim30, Eif1b, P2ry13, Pop7, Nudt3, Atxn10, Urod, Trafd1, Coq8b, Rpl39, Dpm1, Ostf1, Vma12, Map1lc3b, Mrps21, Nmt1, Dusp22, Cox16, Trpc4ap, Ssu72, Arhgef25, Gnb2, Pin1,
Cirbp, Gabarapl2, Paip2, Dhps, Tomm7, Rps25, Cstf1, Tmem14a, Pi4k2a, Syf2, Hspa8, Rps3a1, Bcl11b, Ttc32, Fzr1, Rgl3, Pdcd6, Vps25, Rpl36, Pcbd2, Mtch1, Kptn, Itpa, Pnkp, Rpl37a,
Psmg2, Sem1, Bloc1s1, Cstf2t, Zfp771, Uqcr11, Arf1, Rpl35a, Thumpd1, Anapc11, Arhgef17, Meak7, Osgep, Sf3a2, Ssbp4, Capns1, Arpc1a, Tsc22d1, Txnl1, Mrpl53, Sdhaf1, Mfsd11, Dus3l, Timm8b, Il12a,
Vcp, Fbxl6, Elmo3, Bag2, Mrps24, Rpl30, Antkmt, Mtif3, Aspscr1, Ndufb11, Med11, Arhgdia, Commd5, Pip4k2c, Atraid, Jund, Cpped1, Cdk10, Rela, Lmnb2, Hgsnat, Cdipt, Spindoc, Mapre3, Ctnna1,
Anapc13, Usf2, Prpf31, Mocs1, Sdcbp, H2aj, Mmp9, Ccnq, Nrbf2, Dynlrb1, Arl6ip5, HLA-DOA, Nr1h2, Higd2a, Snapc2, Eif4h, Lyrm4, Rusc1, Tcta, Tmbim4, Taf13, Cox19, Gmppa, Rpl8, Nop10,
Ssna1, Frs3, Cmtm8, Psmd3, Arl16, Stx8, Ndufa2, Traf7, Cct7, Ppp1r9a, Dis3l2, Ccm2, Atox1, Armcx6, Tomm22, Sat2, Taf10, Lage3, Mrps16, Rp9, Itm2c, Bri3, Cebpzos, Tmem11, Tmem222, Elp6,
Acacb, RNASET2, Ndufa13, Tspan13, Dtd2, Cope, Pfdn4, Rpp21, ZNF777, Bcar1, Rnaseh2c, Gabarap, Trp53i13, Pet100, Rpl35, Chmp5, Psmd8, Dpm3, Fam89b, Pip4p1, Tmed1, Apmap, Prdx5, Rnh1, Rplp1,
Cdc37, Sh2d4a, Ablim2, Tmem134, Snapc5, Klhl26, Ypel5, Rpl23, Rnf25, Cyp27a1, Thap3, Eif3i, Polr2f, Fibp, Pmm1, Txndc17, Rps10, Slc9a9, Chkb, Gtf2b, Cstb, Cox6a2, Mtm1, Pir, Dctpp1,
Polr2c, Slc33a2, Hsf2bp, Borcs6, Hes6, Atp9a, Akr1a1, Emc6, Haghl, Washc3, Psmg3, Rps14, Ccdc71, Glo1, Dnajc4, Hspb2, Psmb3, Lix1, Vps29, Ccdc134, Rpl11, Nodal, Septin10, Ptrh2, Sar1a,
Mpzl3, Cisd3, Fuca1, Snrpe, Ddx41, Snrpf, Snx7, Ift20, Sec13, Pcbp1, Acbd3, Slc25a38, Polr2d, Spcs1, Ccndbp1, Zcchc17, Ube2q1, Rps26, Cdc42, Ctu2, Lcmt2, Chmp1a, Plekhm2, Tysnd1, Pomp,
Eloc, Rnf181, Ngrn, Rps16, E4f1, Calcoco1, Drg2, Yrdc, Zfyve27, Naa80, Ubap1, Dnpep, Rab1b, Uchl3, Ints9, Gorasp1, Ptdss2, Psma5, Psme2, Erh, Lamtor1, Uck1, Hnrnpa0, Mocs2, Polr2l,
Tbc1d25, Tceal9, Iba57, Get4, Ctnnbl1, Tusc2, Cdk9, Vamp2, Btbd1, Srrd, Dexi, Comt, Hnrnpc, R3hdm4, Commd1, Paxx, Nme3, Lsamp, Polr3gl, Anxa7

Down-regulated or lower (845):
Ube2d3, Abcc4, Prdm2, Mecp2, Nin, Capstert, Prima1, Prrc2b, Skil, Dnajc10, Slc7a2, Trrap, Fsd2, Ktn1, Sun2, Ubr3, Kif1b, Zfp462, Cd2ap, Setx, Jph1, Gimap8, Ints1, Inpp5b, Adgrl4,
Hipk2, Ttll3, Sptbn5, Ccdc88c, Slurp1, Sfmbt1, Mbd5, Rprd2, Baz1b, Calcrl, Ecd, Hspa12b, Nrsn2, Rbm25, Mtf1, Zfp503, KIAA1549L, Pafah1b1, Atg2b, Ddx6, Tmed5, Ids, Pcmtd1, Rnf170, Herc2,
Evx2, Dnah8, Lpp, Txlnb, Dennd4c, Fgl2, Slc26a2, Sympk, Slc9a6, Mtcl2, Arfgef1, Tssk2, Prkar2a, Stxbp5, Prpf4b, Atf7, P4hb, Xpo7, Mmgt1, Pde4d, Arid2, Tmed10, Smad5, Atp2b1, Myo1c,
Garem1, Rabep1, Scn4a, Dapk2, Zdhhc3, Grem2, Pde4b, Rasgrf2, Fat4, Ptch1, Usp19, Nfx1, Kcnma1, Lrrc66, Foxp3, Uvssa, Actc1, Larp1b, Mrtfa, Vezf1, Usp48, Tpcn1, Ankrd52, Osbp, Cpsf6,
Dhfr, Phc3, Phka2, Klf3, Capn3, Jph2, Obscn, Cep350, Noct, Ash1l, Stard9, Chd7, Usp34, Lsm14a, Vps13b, Ltn1, Cic, Lrtm1, Mia3, Rcn2, Mob3b, Pcm1, Pus10, Nopchap1, Wnk2,
Prkag3, Tmpo, Rtn4r, Tsc2, Arhgap21, Hipk3, Slc4a4, Plekhg3, Sos1, Sec31b, Il6st, Ankrd23, Zfp91, Cdh10, Map10, Tet1, Rbm33, Ylpm1, Huwe1, Szt2, Cmya5, Nedd1, Fam50a, Unc45b, Lat2,
Tafa5, Alkbh8, Klhl3, Cpeb4, Rbpj, Msn, Atp6v0a1, Epg5, Abce1, Kcnc4, Hrh4, Mtdh, Prpf8, Osbpl9, Psap, Tet3, Ago3, Zbtb41, Eea1, Wdfy3, Dagla, Ralgapb, Rev3l, Ccdc73, Lman1,
Arid1a, Ppp1r12b, Avil, Jade1, Lamc1, Camk2a, Drosha, Bms1, Mre11a, Hmcn2, Fgf2, Pik3r1, Camta2, Skap1, Kcnj9, Ranbp2, Trmt13, ZNF644, Speg, Fry, Flna, Pds5a, Gtf2i, Fbf1, Gpr20,
Zfp507, Spata13, Tafa4, Gphr, Atp8b4, Erap1, Sp1, Hectd1, Rhoq, Xirp2, Tmem41b, Mideas, Dctn1, MORC2, Adgra2, Slc2a12, Lcor, Gbf1, Rnf214, Ptpn21, Gng3, Mtor, Setd1a, Pan3, Shroom2,
Phactr2, Ahnak, Zfp24, Zfp142, Hdac4, Cul3, Usf3, Chd3, Nsd1, Cep170b, Klf12, Klf7, Cad, Tnik, Usp47, Apc, Alg2, Hspg2, Vps33a, Itpr3, Psd4, Ubr5, Srl, Ppp1r3a, Nbas,
TAS2R60, Cdk6, Sgcd, Fxyd4, Myh4, Rif1, Lama5, Lifr, Atp2b3, Acvr1b, Fyco1, Ptar1, Fhip1a, Ubap2, Pla2g4b, Kcnj11, Gigyf1, Nfat5, Tut7, Trim56, Igfbp5, Hook3, Casz1, Nexn, Atp10b,
Dnajc21, Phf20l1, Cdk5rap2, Rbm27, Spaca6, Nudt4, Celsr2, Tnrc18, Arrb1, Mtus1, Frem2, Ddx17, Cuzd1, Plxna1, Nbeal1, Atp8a1, Ro60, Prrc2c, BOD1L1, Clip2, Cep250, Trio, Ecpas, Baz2a, Appl1,
Man2a2, Kcnf1, Chka, Polr1a, Nrdc, Mast4, Zranb2, Pogk, Prpf40a, Cdan1, Thrap3, Atrn, Pkd1, Mlec, Sema3g, Sox6, Bdp1, Sel1l3, Adcy9, Pbrm1, Prpf4, Akna, Nfix, Tpr, Bcor,
Zzef1, Phka1, Cdv3, Acvr2b, Sh3pxd2a, Map3k20, Pfkm, Klhdc10, Ap4e1, Dst, Sgk1, Sptan1, Serac1, Fgd5, Itga10, Itpr2, Slc12a2, Vps13c, Thada, Atm, Ptprf, Zhx1, Gnao1, Prr33, Igsf9b,
Dis3l, Zbtb44, Lclat1, Ercc6, Mtr, Tmf1, Shank3, Oxsr1, Dcun1d1, Itsn1, Braf, Fam78a, Svil, Mical2, ZNF397, Zfand5, Sik3, Srcap, Itga1, Ipo7, Dnajc13, Mib1, Aebp1, Usp37, Prkaa2,
Tubb4a, Mau2, Ccng1, Ubr1, Ncor2, Sec16a, Brip1, Ubxn2a, Setd2, Syt7, Rab10, Chd2, Aatk, Unc5cl, Msh3, Epha4, Tnrc6c, Synm, Spcs2, Clasp1, Nol8, Ctnnal1, Ablim1, Herc1, Wdr7,
Pgm1, Xpr1, Tor1aip1, Ino80d, Casq1, Peak1, Hmbox1, Bmpr1a, Zfp652, Gpd2, Gxylt1, ZNF317, Med23, Mon2, Cnot6l, B3galnt2, Abhd2, Arhgef28, Brwd3, Arsk, Homer1, Cyfip2, Zc3h4, Erc1, Leng8,
Ganc, Zfp407, Trappc10, Utp20, Kmt2e, Vwf, Nup153, Wwp1, Usp36, Myh9, Foxj3, Ston2, Zfp532, Prdm9, Cc2d2a, Hdlbp, Mapda, Wfdc2, Obsl1, Tnfaip1, Gpr155, Enpp4, Fan1, Rad54l2, Kat6a,
Rxra, Mylk4, Skic3, Septin3, Cacna2d1, Cul5, Scube2, Tarbp1, Mtmr10, Veph1, Rps6ka1, Eif4g3, Xpo1, Filip1l, Tcof1, Sorcs1, Chml, Phkb, Kansl1l, Tpbgl, Ampd1, Pygm, Scaf11, Myl1, Ptp4a2,
Vsnl1, Picalm, Kdm2a, Slc31a1, Nr1d2, Actn3, Med12, Kcnj12, Luc7l2, Ubr2, Secisbp2l, Marf1, Scg2, Uggt2, Rab11fip1, Cbx5, Hivep2, Cnot1, Smcr8, Usp24, Cd55, Fmnl3, Slc6a6, Pdpr, Zmym4,
Prxl2c, Tmem245, Ccdc69, Ibtk, Tcerg1, Zc3h14, Macf1, Ddrgk1, Hepacam2, Kif21a, Nusap1, Nktr, Tnrc6b, Shprh, ZNF3, Rimbp2, Pknox2, Tjp1, Eno3, Slc35e1, Brd4, Pcgf5, Naa50, Cltc, Popdc1,
Pitpnm3, Zbtb37, Rora, Tln2, Atg9a, Top1, Lrrfip1, Mga, Ccnk, Nipbl, Hectd4, Rdx, Gspt1, Ggcx, Chd8, Kbtbd12, Etf1, Lnpk, Pdcd1, Atp2a1, Tsc1, Dnmt3a, Ythdf3, Snx19, Pebp4,
Ubr4, Msi2, Kif26a, Helz, Map2k6, Cacnb3, Abcb7, Ercc6l2, Ccdc6, Rnf150, Klf9, Usp7, Hdac9, Aldoa, Fnip1, Vps13d, Spag9, Slc38a6, Cald1, Ccdc167, Hcn1, Sparcl1, Zfp661, Stox2, Nek7,
Syncrip, Srf, Gemin5, Jcad, Atp7b, Ep400, Cert1, Stag2, Wdfy2, Strbp, Trdn, Ache, Phkg1, Cbx3, Cacna1s, Mtrr, Epb41, Dennd4b, Togaram1, Gad2, Nos1, Fnip2, Mybph, Adamts3, Taok2,
Eif4g1, Rnf125, Pde7a, Mief1, Mylk2, Zfp609, Kif2a, Bltp2, Dlg1, Zfyve26, Nup160, Mycbp2, Dstn, Hcfc1, Zbtb11, Nt5c1a, Gyg1, Cep295, Usp9x, Kif1c, Zbtb16, Hmcn1, Cbl, Ints6l, Shroom4,
Cdh13, Trerf1, Flnb, Gcn1, C2cd2, Ddx51, Itgax, Ccdc93, Ddx46, Arhgef11, Trappc8, Atl2, Ptpn14, Ccl25, Ice1, Dchs1, Galnt15, Tpm1, Smad4, Abcb6, Tmtc1, Acin1, Marchf6, Rap1gds1, Igfn1,
Piga, Bltp1, Caskin2, Strit1, Pou2f1, Akap12, Zbtb20, Plxnb1, Heatr5b, Sos2, Usp13, Slc13a1, Kpnb1, Stpg3, Bmal2, Ssr1, Ncoa2, Birc6, Slc6a9, Pcyt1a, Trip12, Tex2, Ago2, Dop1a, Senp1,
Atp11a, Sephs1, Fam169a, Tecpr2, Osbpl6, Spata6, Tmem72, Klhl33, Ankhd1, Rcsd1, Qser1, Sec24a, Gpatch8, Ppm1l, Mapk11, Insr, Clic5, Agl, Nr2c2, Dicer1, Gan, Mrtfb, Irs1, Ldb3, Akap11,
Mypn, Map3k2, Pds5b, Mbnl1, Ttn, Srcin1, Alg10, Acvr2a, Lypd6b, Slc6a4, Dync1h1, Utrn, Plp1, Gnptab, Best3, Naa15, Fam193b, Itsn2, Plec, Aff4, Gon4l, Sptbn1, Lpin1, Sorbs3, Amotl1,
Son, Abl2, Usp45, Acta1, Chac1, Slc5a11, Palld, Ankrd28, Eif4g2, Sptb, Abca2, Wnk1, Xiap, Tmcc3, Cep104, Kmt2b, Kmt2d, Golga4, Itga6, Ogt, Ankrd34b, Nfasc, Tnrc6a, Tpp1, Tut4, Lmtk2,
Smg1, Casr, Ep300, Mapk9, Kcnn3, Notch1, Prr22, Pgm2l1, Ttll4, Mcm3ap, ZNF236, Prpf38b, Eppk1, Arhgap5, Atf7ip, Samd15, Nr3c1, Fbxo40, R3hdm1, Tubgcp6, Jak2, Zdhhc5, Srrm1, Nedd4, Pole,
Tnnt3, Ubn2, Akap9, Mdn1, Irs2, Tmod3, Rai14, Galr2, Neb, Rbfox1, Abcc9, Cntrl, Srrm2, Timeless, Ppat, Ube3a, Adora1, Tceanc, Phldb1, Ncor1, Dclk1, Arhgap32, Myom1, Elf2, Phtf2,
Mettl4, Nbl1, Per3, Ppp1r16b, Kmt2c, Cr1l, Sh3kbp1, Ca3, Mbnl2, Cnot4, Zfp62, Ccnt2, Mybpc2, Ptk2, Coro1c, Cacng6, Setd5, Otud4, Med13l, Plekha6, Ccdc50, Ryr1, Sltm, Kdm3b, Raph1,
Hr, Hrc, Sypl2, Khnyn, Phf1, Smco3, Pabpc1, Gtf3c1, Gpr17, Itga4, Tmem182, Kmt2a, Chd9, Ascl4, Zmiz1, Spen, Crybg1, Adamtsl3, Nefm
